CRCGN016_MCF10A.TP53.M_24H:M21
Homo sapiens, Harmonizome dataset Carcinogenome Chemical Perturbation Carcinogenicity Signatures

ITE 11.41 um perturbation at 24 h in MCF10A.TP53.M (Carcinogenome)

Set type: small molecule perturbation
Association: gene-small molecule perturbation associations by differential expression of gene following small molecule perturbation
Measurement: gene expression by L1000 assay

Increased expression (27):
- ZNF586 (zinc finger protein 586)
- MAP7 (microtubule associated protein 7)
- DHRS2 (dehydrogenase/reductase 2)
- CNRIP1 (cannabinoid receptor interacting protein 1)
- AGR2 (anterior gradient 2, protein disulphide isomerase family member)
- PLS1 (plastin 1)
- TOMM34 (translocase of outer mitochondrial membrane 34)
- MAST2 (microtubule associated serine/threonine kinase 2)
- CASP7 (caspase 7)
- SYNGAP1 (synaptic Ras GTPase activating protein 1)
- ZNF451 (zinc finger protein 451)
- TIPARP (TCDD inducible poly(ADP-ribose) polymerase)
- STAT3 (signal transducer and activator of transcription 3)
- RAB31 (RAB31, member RAS oncogene family)
- TM2D3 (TM2 domain containing 3)
- GTF2E1 (general transcription factor IIE subunit 1)
- BAMBI (BMP and activin membrane bound inhibitor)
- MMP3 (matrix metallopeptidase 3)
- ZNF761 (zinc finger protein 761)
- SNRPG (small nuclear ribonucleoprotein polypeptide G)
- CRLF3 (cytokine receptor like factor 3)
- GNAI2 (G protein subunit alpha i2)
- CXCL1 (C-X-C motif chemokine ligand 1)
- EMC6 (ER membrane protein complex subunit 6)
- MPHOSPH6 (M-phase phosphoprotein 6)
- TEFM (transcription elongation factor, mitochondrial)
- H2BC12 (H2B clustered histone 12)

Decreased expression (66):
FIS1 PUF60 MRPS2 SLC7A5 CCNB1 VDAC1 PAEP BASP1 ERC2 CANT1 NLRP4 MSMO1 ALDH7A1 SCRIB BPHL FAM50B PTGDS ZMYM2 ADAMTS3 PPP1R26 TMEM53 SEC16A SOAT2 HAAO THEM6
RNF208 CHRM3 RALYL SMARCC2 DOLPP1 CLDN16 MYG1 CCN6 MPST ZNHIT1 CAPN2 NME3 MAN1B1 NEO1 MRPS27 ZNF506 OBP2B NR1I3 WDR6 SHARPIN NHERF4 PMPCA NXF2B JRK MAPK10
OBP2A BARX1 PYCR3 TMEM255A AMPD2 CEND1 MOSPD3 RFPL3 PRODH2 CXXC4 TRIM66 ETV7 UGT2B10 THRB NRSN2 SKIC3
